Organism: Homo sapiens
Source: Enrichr library LINCS L1000 Chem Pert
Set type: genes differentially expressed after treatment with a drug or compound
Resource: https://clue.io/

Up-regulated or higher (39):
CD52, VAMP1, GPX3, NPR3, ADAM12, ACTA2, TAGLN, CRISPLD2, SCD, DNMT3A, RASSF2, H2AC6, RPS4Y1, NR4A1, CDKN1A, H2BC5, C14orf132, GADD45B, AKR1B1, H2BC12, MKNK2, SAT1, ABHD4, TFPI, CYP1B1,
IFRD2, EGR1, DDX3Y, H2BC12L, SPTBN1, KIF2C, ZFP36, RRAGD, HSPA1A, RARRES2, RGS1, DNAJB1, EIF1AY, ZNF423

Down-regulated or lower (39):
- ACSM3 (acyl-CoA synthetase medium chain family member 3)
- ADRB2 (adrenoceptor beta 2)
- ALCAM (activated leukocyte cell adhesion molecule)
- AQP3 (aquaporin 3 (Gill blood group))
- ARL4A (ARF like GTPase 4A)
- CHN1 (chimerin 1)
- DACH1 (dachshund family transcription factor 1)
- DNAJC12 (DnaJ heat shock protein family (Hsp40) member C12)
- EPB41L4B (erythrocyte membrane protein band 4.1 like 4B)
- F2RL1 (F2R like trypsin receptor 1)
- FEZ1 (fasciculation and elongation protein zeta 1)
- FGF13 (fibroblast growth factor 13)
- GATA3 (GATA binding protein 3)
- GRIA2 (glutamate ionotropic receptor AMPA type subunit 2)
- HMGA2 (high mobility group AT-hook 2)
- HOXA10 (homeobox A10)
- IGFBP2 (insulin like growth factor binding protein 2)
- IKZF1 (IKAROS family zinc finger 1)
- JADE2 (jade family PHD finger 2)
- MAGEA3 (MAGE family member A3)
- MAGEA6 (MAGE family member A6)
- MANSC1 (MANSC domain containing 1)
- MBNL2 (muscleblind like splicing regulator 2)
- MYC (MYC proto-oncogene, bHLH transcription factor)
- NELL2 (neural EGFL like 2)
- NETO2 (neuropilin and tolloid like 2)
- PALMD (palmdelphin)
- PEX11A (peroxisomal biogenesis factor 11 alpha)
- PLCB1 (phospholipase C beta 1)
- REEP1 (receptor accessory protein 1)
- RRAS2 (RAS related 2)
- RTN1 (reticulon 1)
- SCGB1D2 (secretoglobin family 1D member 2)
- SCGB2A2 (secretoglobin family 2A member 2)
- SHTN1 (shootin 1)
- SMAD3 (SMAD family member 3)
- TACC2 (transforming acidic coiled-coil containing protein 2)
- TACSTD2 (tumor associated calcium signal transducer 2)
- TMPRSS3 (transmembrane serine protease 3)

Gene set: LJP006 MCF10A 3H-XMD-1150-1.11
